# FAM210A

Organism: Homo sapiens
Source: CM4AI KOLF21J CRISPRi Gene Perturbation Atlas, Harmonizome

Up-regulated genes (278):
A4GALT, AADACL3, ABCG5, ABHD1, ACE, ACKR3, ACTL10, ACTR3B, ADAM12, ADAP1, ADCY2, ADGRB2, ADGRV1, AHRR, AKAP5, ALDH1A2, ALG1L2, ALPK2, AP1S3, APOH, APOL1, APOO, AQP11, ARMC1, ARPIN,
ARRDC2, ATP2B2, AUH, BATF3, BAZ2B, BCL2L11, BCL2L2, BCO2, BMP4, BOLA2, C17orf114, C1QTNF1, C8orf48, CA13, CABCOCO1, CARD6, CBARP, CBLN3, CCDC150, CCDC187, CCDC78, CCL2, CCN5, CCNO, CD48,
CDKAL1, CELF4, CENPP, CENPT, CFLAR, CHAC1, CHD4, CHL1, CHODL, CHRNB4, CISH, CLDN1, CMPK2, CMTM8, CNGB3, CNTD1, CNTN6, COL4A6, COX7A1, CPLANE2, CRIP1, CRLF2, CXCR5, CYGB, CYP26A1,
DLEC1, DNAAF3, DNAH3, DNAI1, DORIP1, DRD5, DUS1L, DUSP29, EHD2, ELL3, EPSTI1, ERFE, EVPL, F7, FAM177B, FAM199X, FAM221B, FAM229A, FAM241A, FAM43B, FANK1, FBXL22, FGF4, FIBIN, FITM1,
FNDC11, FRMPD3, GAD2, GALNT18, GALNT9, GDA, GJB1, GJC3, GOLGA6C, GOLGA6L2, GOLGA6L7, GPAT3, GPR20, GRM2, GTF2IRD2B, GULP1, GZF1, HCFC1, HCLS1, HCST, HEATR9, HERPUD2, HES2, HORMAD2, HPN,
HTR4, HTR6, HTRA3, IARS1, IDE, IFNGR2, IGFBP6, IL16, IL23A, IQCN, ISM1, ITGA11, ITGB3, ITM2A, IZUMO4, JAK3, KAT5, KCNA1, KCNE3, KCTD19, KIF14, KLK4, LDHD, LMOD2, LRATD1,
LRRC70, LRRTM2, LRSAM1, MAFK, MAP7D2, MAPT, MARCHF6, MCHR1, MEIS1, MINPP1, MKX, MMP21, MTA1, MUCL3, MYEOV, MYLK, NACAD, NALF2, NDUFB6, NEIL2, NEU1, NEU4, NLRP2, NPIPB12, NPIPB2,
NUTM2G, OAS2, OLR1, OR2A14, OR5B2, ORC6, OTX1, P2RY8, PADI3, PARP3, PAX7, PCDH20, PCDHA13, PCDHA2, PCDHB12, PCDHGB6, PDF, PLA2G15, PLA2G2C, PLG, PMP2, PNMA8C, PNPLA5, POSTN, POU3F2,
PPIE, PPIH, PROX2, PRRT1B, PSD, PTGDR, PTPN7, PTPRA, PTPRR, PWWP3B, PXT1, RBM34, RBPJL, REM2, RGPD6, RGS8, RPL3L, RPS19, RPS6KB2, RSL24D1, RTN4RL1, S1PR1, SBK2, SEMA4F, SH2D7,
SH3TC2, SHOX2, SKAP1, SLC15A5, SLC16A8, SLC1A2, SLC23A1, SLC30A10, SLC45A3, SLC46A3, SLC52A1, SLCO5A1, SLFN12L, SLITRK4, SMIM38, SPEF1, SPEF2, SPOCD1, SRPK2, STAT5A, SYPL2, SYT12, TAFA1, TBC1D32, TFPI,
THEMIS, TIGD3, TMEM121B, TMEM269, TMEM45B, TMIGD3, TMPRSS6, TP53INP2, TPH1, TPI1, TTC16, TTN, TWIST1, UBR3, UBXN10, USP20, VWC2, WNK1, YWHAH, ZAN, ZNF180, ZNF285, ZNF324B, ZNF446, ZNF526,
ZNF572, ZNF7, ZNF774
